Organism: Homo sapiens
Source: Enrichr library RummaGEO DrugPerturbations 2025
Set type: genes differentially expressed after treatment with a drug or compound
Resource: https://rummageo.com/

Up-regulated or higher (1136):
A2M ABCA1 ABHD12 ABHD2 ABL2 ABLIM3 ABRACL ACADVL ACAP3 ACD ACER2 ACOT7 ACP5 ACTC1 ADAM10 ADAM23 ADCY8 ADGRA3 ADGRL4 ADIPOR1 ADIRF ADISSP ADSS2 AFF2 AGPAT1
AGPAT5 AHR AK5 AKAP12 ALDH16A1 ALDH2 ALYREF AMBRA1 AMDHD2 AMPD3 ANGPT2 ANKH ANKRD39 ANKRD9 ANLN ANP32E ANTXR1 ANTXR2 AP2M1 AP3M2 APCDD1L APLP2 APOBEC3B APOBEC3C APRT
AREG ARG2 ARHGAP11A ARHGAP19 ARHGAP24 ARHGAP27 ARHGDIA ARHGDIB ARHGEF3 ARL6IP1 ARL8B ARMC9 ARMCX4 ARPC1A ARPC1B ARRDC2 ARRDC3 ASF1B ASPM ATAD2 ATF6B ATG10 ATL3 ATOH8 ATOSA
ATOSB ATP13A2 ATP1A4 ATP2A3 ATP6AP1 ATP6V0B ATP6V0C ATP6V0D1 ATP6V0E1 ATP6V1B2 ATP6V1E1 ATP6V1H AURKA AURKAIP1 AURKB B3GAT3 B4GALNT1 BACE1 BAG6 BAIAP2 BARD1 BBC3 BDKRB1 BDNF BIRC2
BIRC5 BLM BMAL1 BMERB1 BMF BRCA1 BRD8 BRI3BP BRIP1 BUB1 BUB1B C18orf54 C21orf58 C3orf80 C9orf40 CA2 CA5B CACNG4 CALHM2 CAMK2D CAMK4 CAP1 CAPN1 CAPN5 CARD19
CASP4 CAV1 CBFB CCDC74A CCDC74B CCDC85B CCNA2 CCNB1 CCNB2 CCND1 CCNE2 CCNF CCT8 CD109 CD164 CD200 CD22 CD24 CD276 CD44 CD59 CD68 CDC20 CDC25A CDC25B
CDC25C CDC45 CDC50A CDC6 CDCA2 CDCA3 CDCA4 CDCA5 CDCA8 CDCP1 CDH13 CDH2 CDK1 CDK15 CDK19 CDK2 CDKN2C CDKN2D CDKN3 CDPF1 CELF2 CENPA CENPE CENPF CENPH
CENPI CENPK CENPM CENPN CENPP CENPU CENPX CEP128 CEP152 CEP170 CEP55 CEP85 CEP97 CERS2 CETN2 CFAP73 CHAF1A CHD4 CHEK1 CHI3L1 CHIC1 CHRM2 CHTF18 CIP2A CKAP2
CKAP2L CKAP5 CKB CKS1B CKS2 CLN6 CLSPN CLTA CMTM6 CNDP2 CNIH2 CNIH3 COL13A1 COL17A1 COL18A1 COL22A1 COLGALT1 COPS8 CORIN CORO7-PAM16 COX17 CPAP CPEB1 CPNE3 CPNE7
CRACD CREB3L2 CRHBP CRIM1 CRIP2 CRLF1 CRYAB CS CSE1L CSMD2 CTNNBIP1 CTNS CTSD CXCL8 CXCR5 CXXC1 CYGB CYLD CYSTM1 CYTH2 DARS2 DBF4 DBF4B DCAF7 DCBLD2
DCK DCLK1 DCLRE1B DCTN1 DDIAS DDR1 DDX11 DDX39A DEDD2 DEPDC1 DGKI DGLUCY DHDDS DHFR DHX9 DIAPH3 DIRAS3 DKK1 DLGAP5 DNAJC9 DNM2 DNMBP DNMT1 DOT1L DPY30
DSCAM DSCC1 DSN1 DSPP DTL DTNA DTYMK DUSP5 DUSP6 DYNC1I2 DYNC2I2 DYNLRB1 DYNLT3 E2F1 E2F7 ECT2 EDARADD EEA1 EFL1 EFR3B EGFL7 EGLN2 EGR1 EMC9 EMCN
EMP1 ENDOD1 ENO2 ENOPH1 ENPP1 ENTPD6 EPOR ERC2 ERCC6L ERLIN1 ERRFI1 ESCO2 ESPL1 ESYT1 ETFB ETS2 ETV1 ETV4 EXO1 EXOC2 EXOC6B EZH2 F2R FAABTP FABP5
FAM171A2 FAM180A FAM20C FAM43A FANCA FANCB FANCD2 FANCG FANCI FANCM FAT3 FAXDC2 FBXL20 FBXO3 FBXO32 FBXO33 FBXO7 FCAR FCRLA FCRLB FEM1C FEN1 FGF5 FGFR3 FGFRL1
FIRRM FKBP1A FLCN FMN1 FMN2 FMNL2 FOSL1 FOXM1 FOXO1 FOXQ1 FOXRED2 FRMD3 FRMD4A FSD1 FXR1 GADD45A GALC GALNT15 GALNT9 GAS2L1 GAS2L3 GBP5 GDF15 GDI1 GDNF
GEN1 GGH GINS2 GINS3 GINS4 GLMP GLO1 GLRX3 GLUL GM2A GMFB GNG11 GNG2 GNPDA1 GPD2 GPNMB GPR137B GPR55 GPR68 GPRC5C GRAMD1C GREM1 GREM2 GRID1 GRIN2A
GSKIP GSR GSTCD GSTO1 GTPBP2 GTSE1 GUK1 H2AX H2AZ1 H2AZ2 H2BC17 H3-3B HACD3 HASPIN HAUS5 HAUS6 HBP1 HDAC2 HECTD3 HECW1 HECW2 HELLS HERC4 HEY1 HIP1
HIP1R HJURP HMG20B HMGA1 HMGA2 HMGB1 HMGB2 HMGB3 HMGN2 HMMR HMOX1 HNRNPA2B1 HNRNPM HOMER3 HOOK2 HPCAL1 HRAS HRNR HROB HS1BP3 HS3ST3A1 HS6ST3 HSBP1 HSP90AB1 HSPA1B
HSPB7 HSPB8 HSPH1 HYAL2 HYLS1 ID1 ID3 IDO1 IDS IER3 IFT25 IGFBP3 IGFN1 IKBKB IKZF1 IL11 IL13RA1 IL13RA2 IL1A IL1RN ILF2 INCENP INF2 INKA2 IQGAP3
IRAK2 ITGA10 ITGA2 ITGA3 ITGA6 ITGA8 ITGB1 ITGB3BP ITM2C ITPR3 ITPRIP JAM3 JKAMP JPT1 JPT2 JUP KALRN KANK4 KANSL1 KATNAL1 KCNC4 KCNH8 KCNJ2 KCNMA1 KCNN4
KCTD12 KDSR KHDRBS1 KIAA1217 KIAA1549L KIF11 KIF14 KIF15 KIF18A KIF18B KIF20A KIF20B KIF22 KIF23 KIF24 KIF2C KIF3C KIF4A KIFBP KIFC1 KLF11 KLF6 KLHDC8B KLHL21 KLHL24
KNL1 KNSTRN KNTC1 KPNA2 KRT19 KRTAP1-5 KRTAP2-3 KSR2 KY LACC1 LAMB3 LAMP2 LAMTOR1 LANCL1 LAPTM4B LARGE1 LIMK1 LMLN LMNB1 LMNB2 LPXN LRFN4 LRIG1 LRRC20 LRRC3
LRRC8A LSM2 LSM5 LY6K LYPD1 LYPLA2 M6PR MACIR MAD2L1 MADD MAFB MAFF MAFG MAGI1 MAGT1 MALL MAP1B MAP1LC3B MAP4K2 MAP4K4 MAPK1 MAPK3 MAPK6 MAPKAP1 MAPKAPK3
MAPRE2 MARCKSL1 MASTL MC4R MCL1 MCM10 MCM3 MCM4 MCM5 MCM6 MCM7 MCM8 MCOLN1 MDC1 MDM2 MED17 MELK METTL3 METTL9 MEX3D MFSD1 MFSD12 MGAT4B MGME1 MGP
MICOS10 MICOS10-NBL1 MICU1 MIDN MKI67 MLLT11 MLPH MMD MMP11 MMP12 MMP14 MMP16 MMP3 MPRIP MRNIP MRPL49 MSH2 MSH5 MT1E MT1M MT2A MTBP MTCL2 MTFR2 MTHFD1
MTMR4 MTPN MTURN MTUS1 MXD3 MXRA8 MYBL2 MYBPH MYD88 MYEF2 MYO1E MYZAP MZT1 NAMPT NAP1L4 NASP NAV2 NCAPD2 NCAPD3 NCAPG NCAPG2 NCAPH NCEH1 NCS1 NDC1
NDC80 NDE1 NDFIP1 NDRG4 NDUFS5 NEIL3 NEK2 NELFB NEMP1 NETO2 NEURL1B NFASC NFIL3 NFKB2 NFKBIA NHSL1 NIPA1 NONO NPAS1 NPC1 NR0B1 NR1D1 NR2C2AP NR4A2 NRIP3
NRM NSD2 NSMCE4A NT5E NTAN1 NTM NTNG2 NTSR1 NUDCD3 NUF2 NUMB NUP188 NUP205 NUP93 NUSAP1 OAF OAZ2 ODF2 OLFML2B OR6C4 OR8D1 ORAI3 ORC6 OSGIN1 OSTM1
OTOA OTULINL OXSR1 PACSIN2 PAFAH1B3 PAK4 PAQR3 PAQR4 PARP4 PARPBP PBK PBX3 PCLAF PCNA PCOLCE2 PDHX PDK4 PDXDC1 PEPD PFKP PGM2L1 PGPEP1 PHC2 PHF19 PHLDA1
PHTF2 PI4K2A PIK3R2 PIM3 PIMREG PIP4K2C PITPNC1 PKIA PKMYT1 PKN2 PKN3 PLA2G15 PLA2G4A PLAT PLAU PLCB4 PLCD1 PLD5 PLEKHA6 PLEKHB2 PLIN2 PLK1 PLK4 PLPP6 PLXNA4
PMM1 PNMA1 PNPLA7 PNPO POC1A POC1B PODXL POLA1 POLA2 POLE POLK PPFIBP1 PPP1CA PPP1R15A PPP1R18 PPP1R7 PPP2R1A PPP2R1B PPY PRADC1 PRAG1 PRC1 PRDM1 PRDM8 PREX1
PRKAR1A PRKCA PRKG2 PRL PRNP PRPF38B PRR11 PRRX1 PRRX2 PSD3 PSMC3IP PSMD2 PSRC1 PTBP1 PTGER1 PTGER2 PTGES PTGS1 PTGS2 PTMA PTPMT1 PTPRCAP PTPRN PTTG1 PURB
RAB27B RAB2B RAB31 RAB33B RAB3IL1 RAB7A RAC2 RACGAP1 RAD21 RAD51AP1 RAD54L RAI1 RALY RANGAP1 RASA4 RASA4B RASD1 RBMS1 RBPMS RCAN2 RCBTB1 RECQL4 REEP4 RELN RENBP
RESF1 REST RETREG2 RFC3 RFC5 RFWD3 RFX8 RGS2 RGS4 RHBDD2 RIMOC1 RIN2 RIPK2 RMI2 RNASEH2A RND3 RNF144A RNF152 RNF167 RNF38 RNF44 RPL26L1 RRAGC RRM1 RRM2
RRM2B RSPH14 RSPO2 RTL5 RTN4 RTTN SACK1D SAE1 SALL1 SAMD11 SAMD9 SAMSN1 SAPCD2 SATL1 SCARA3 SCARB2 SCARF2 SCFD2 SCIN SCN1B SCUBE3 SDCBP SDHC SEMA3F SEMA4B
SEMA6C SERINC2 SERINC3 SERPINB6 SERPINB8 SFI1 SFPQ SFRP1 SGO1 SGO2 SH2B3 SH3BGRL3 SH3KBP1 SH3TC2 SHCBP1 SHISA5 SIGLEC15 SKA1 SKA3 SKAP2 SLC14A1 SLC16A2 SLC16A4 SLC16A6 SLC17A5
SLC20A1 SLC25A39 SLC25A5 SLC2A11 SLC35A4 SLC35B2 SLC37A2 SLC38A1 SLC3A2 SLC43A2 SLC45A3 SLC6A15 SLC6A6 SLC6A7 SLC6A8 SLC7A8 SLCO2A1 SLF2 SLITRK4 SLK SLTM SMAD7 SMAGP SMARCA4 SMARCB1
SMARCD1 SMC1A SMC4 SMIM14 SMIM29 SMIM3 SMPD1 SNRPA SNX9 SOAT1 SOX4 SPAG5 SPATC1L SPC24 SPC25 SPG21 SPNS1 SPON2 SPRED1 SPRY2 SPRY4 SPRYD3 SQSTM1 SRD5A1 SRGAP2
SRP9 SRSF2 SSX2IP ST13 ST3GAL5 ST8SIA5 STC1 STC2 STIL STIP1 STK17B STK24 STK39 STMN1 STMN2 STMN3 STRIP2 STX3 SUN2 SVIL SYNE2 SYNGAP1 SYNJ2 SYNRG SYT12
SYT14 SYTL5 SZRD1 TAC1 TACC3 TACR1 TAGLN2 TAPBP TBC1D1 TBC1D19 TBC1D8 TBCD TBL1X TBX3 TCF19 TCF7 TCIM TCP1 TDP1 TEAD2 TEDC2 TFAP2C TFDP1 TFPI2 TGFB1
TGFBR2 TGIF1 TGM2 THBD THOP1 TICRR TIMELESS TIMP1 TIMP3 TIPARP TJP2 TK1 TMEM106C TMEM123 TMEM132A TMEM158 TMEM160 TMEM192 TMEM245 TMEM250 TMEM38B TMPO TMT1A TMX4 TNFRSF10A
TNFRSF21 TNRC6B TOMM34 TOP1 TOP2A TOPBP1 TP53INP2 TPD52L2 TPM1 TPM3 TPRG1L TPST1 TPX2 TRHDE TRIM25 TRIM55 TRIM59 TRIM6-TRIM34 TRIP13 TRMT1L TRMT9B TRNP1 TROAP TRPS1 TSC22D4
TSGA10IP TSLIG3B TSNAX TSPAN10 TSPAN11 TSPAN13 TTF2 TTK TTLL12 TUBA4A TUBB3 TWIST1 TXNRD1 TYMS UAP1L1 UBALD2 UBB UBE2C UBE2D3 UBE2E3 UBE2S UBE2T UBQLN1 UBR7 UCP2
UHMK1 UHRF1 UHRF2 USF2 USP19 VAC14 VAMP3 VAT1 VAT1L VEGFC VGF VMA22 VPS16 VPS26A VPS41 VSIG10 WASHC2A WBP2 WDHD1 WDR62 WDR76 WSB2 WWP2 XIAP XPO7
XRCC1 XRCC2 XRCC5 XRCC6 XTBD1 XYLB YAP1 YBX1 YPEL2 YTHDC1 YWHAE YWHAH YWHAQ ZBED1 ZC3H12C ZC3HAV1 ZCCHC14 ZFAND5 ZFTA ZFYVE26 ZFYVE28 ZGRF1 ZMYND8 ZNF207 ZNF217
ZNF267 ZNF367 ZNF439 ZNF443 ZNF521 ZNF536 ZNF608 ZNF761 ZNRD2 ZWILCH ZWINT

Down-regulated or lower (1126):
AARS1, ABCA8, ABCC4, ABCE1, ABHD8, ABRA, ABT1, ACACA, ACADM, ACBD3, ACKR3, ACKR4, ACSL3, ACSS1, ACTA2, ACTL10, ACTN1, ADAM12, ADAM33, ADAMTS1, ADAMTS10, ADAMTS12, ADAMTSL1, ADARB1, ADCY7,
ADD3, ADGRA2, ADGRG6, ADGRL1, ADGRL2, ADH1B, ADH5, ADM, ADM2, AEBP1, AFAP1, AFF3, AHDC1, AIMP1, AJUBA, AK4, AKR1B10, AKR1C2, AKR1C3, AKT2, AKT3, ALDH18A1, ALDH1A3, ALDH1B1, ALDH1L2,
ALDOC, ALG11, ALG13, ALKBH3, ALPK2, AMIGO2, AMOT, AMOTL2, AMPH, ANGPT1, ANKFN1, ANKRD13A, ANKRD16, ANKRD27, ANKRD34A, ANKS3, ANKS6, AOX1, APBB2, APCDD1, APP, ARAP1, ARCN1, ARF4, ARFGAP1,
ARFIP2, ARHGAP12, ARHGAP23, ARHGAP26, ARHGAP28, ARHGAP29, ARHGAP31, ARHGEF17, ARHGEF25, ARHGEF6, ARID1B, ARID2, ARID5A, ARL15, ARL2BP, ARRB1, ARRDC4, ARSA, ASAP3, ASIC1, ASNS, ASPH, ASPN, ASS1, ATF4,
ATF6, ATP10A, ATP1B1, ATP8B1, AXIN2, AZIN2, B3GALT2, B4GALT1, B4GALT2, B9D1, BAG2, BAHCC1, BANK1, BCAM, BCAR1, BCOR, BCORL1, BEND3, BET1L, BGN, BHMT2, BICC1, BIN1, BMP1, BMP2K,
BMPER, BNC1, BNC2, BNIP3L, BOC, BRINP1, BTBD19, BTN3A1, C10orf105, C11orf24, C11orf87, C11orf96, C17orf107, C1D, C1orf115, C1orf198, C1QTNF5, C1QTNF6, C1R, C1S, C2CD2, C2CD4C, C6orf132, CACNA1C, CADM1,
CALD1, CAMK2G, CAND2, CAPN6, CARD9, CARMIL1, CCBE1, CCDC136, CCDC149, CCDC170, CCDC8, CCDC80, CCDC85A, CCN4, CCPG1, CD302, CD55, CDC42BPA, CDC42EP1, CDC42EP5, CDH11, CDH18, CDON, CDR2, CDV3,
CDYL, CEP290, CERCAM, CFH, CFL2, CH25H, CHD3, CHN1, CHST9, CITED2, CLDN11, CLEC12A, CLEC2A, CLIC4, CLU, CMIP, CMKLR2, CMTM1, CNKSR3, CNN1, CNN2, CNN3, CNOT12, CNOT3, CNTN3,
COG5, COL10A1, COL11A1, COL14A1, COL15A1, COL16A1, COL1A2, COL27A1, COL4A1, COL4A2, COL5A1, COL5A2, COL5A3, COL6A1, COL6A2, COL8A1, COL8A2, COLEC12, COLQ, COMT, COPA, COPB1, COXFA4L2, CPA4, CPE,
CPQ, CRABP2, CREB3L1, CREG1, CRISPLD2, CRTC3, CSNK1A1, CSRP1, CSRP2, CTHRC1, CTIF, CTSC, CUEDC1, CXXC5, CYB5R3, CYP1B1, CYP26B1, CYP51A1, DAAM2, DAB2, DAB2IP, DCLK2, DCN, DDAH1, DDIT4,
DDR2, DDX42, DENND2B, DENND2D, DERL1, DHCR24, DHCR7, DHRS12, DHRS3, DHX34, DIMT1, DIPK1A, DKK2, DLC1, DLX6, DMPK, DNAAF3, DNAJC25, DNAJC3, DNM1, DNPEP, DOCK6, DPP4, DPT, DPY19L1,
DPY19L3, DPYD, DPYSL3, DR1, DRAM1, DSE, DSTN, DUSP7, DVL3, DYRK4, ECH1, ECI1, ECM2, EDEM3, EDIL3, EEIG2, EFEMP1, EFEMP2, EFNB1, EFNB2, EHBP1, EHD2, EHD3, EIF2AK4, EIF2S2,
EIF3J, EIF4EBP1, EIF4EBP2, ELF4, ELP2, EML4, EMX2, ENPP2, ENTPD4, ENTPD7, EPAS1, EPB41L2, EPHB3, EPN3, EPRS1, ERBB2, ERBIN, ERCC2, ERLN, ERMAP, ERP44, EVC2, EVL, F2RL2, F3,
FADS2, FAM114A1, FARP1, FARP2, FASN, FASTKD2, FAT4, FBLN1, FBLN5, FBLN7, FBN1, FBN2, FBXL7, FBXO42, FBXW2, FEM1B, FERMT2, FGF1, FGF13, FGFR1, FHIP2B, FIBIN, FILIP1L, FKBP10, FKBP11,
FKBP14, FKBP1C, FKBP9, FLNA, FLNC, FLRT2, FMO4, FMOD, FN1, FNBP1, FNDC3B, FOSL2, FOXJ3, FOXP2, FRMD6, FRY, FSIP1, FSTL1, FSTL3, FZD7, G3BP2, GABBR2, GADD45B, GAGE10, GALNT17,
GARS1, GAS1, GAS6, GAS7, GASK1B, GCLM, GDF5, GDF6, GFRA1, GGCX, GGTA1, GJA1, GK5, GLI3, GLIS2, GLMN, GLRB, GLS2, GLT8D2, GMPPA, GNA14, GNAQ, GNL3, GNPNAT1, GOLGA3,
GOLGA8B, GOLPH3, GOPC, GPER1, GPR132, GPR153, GPR155, GPR176, GPR37, GPSM2, GPX7, GPX8, GRAMD2B, GRB10, GRIA1, GRIA3, GRK5, GRSF1, GSE1, GSN, GTF2IRD2B, GUCY1A2, GUCY1B1, GXYLT2, H1-0,
H1-2, H2BC12, H6PD, HAND2, HAPLN1, HAS2, HDAC7, HDGFL3, HEATR5A, HEG1, HEXB, HIC1, HIF1A, HLX, HMCN1, HMGCS1, HNMT, HOMER1, HOXC8, HSPA2, HSPA5, HSPB3, HUNK, HYCC1, IARS1,
IER5L, IFT80, IGDCC4, IGF2, IGFBP5, IGSF10, IL10RB, IL11RA, IL16, IL1R1, IL1RAPL2, IL20RB, IL6ST, ILK, IMPA2, IMPDH2, INHBA, INHBB, INPP4B, IPO5, IQSEC1, ISYNA1, ITGA1, ITGA11, ITGAV,
ITGBL1, ITM2C, ITSN1, JADE1, JAM2, JAZF1, JCAD, JMJD4, JPH2, JTB, JUND, KAT6B, KCNH1, KCNK2, KCNK6, KCNQ3, KCNT2, KCTD15, KCTD20, KCTD3, KDELR2, KDELR3, KDM4B, KHDC4, KHDRBS3,
KIAA0930, KIF26B, KIT, KITLG, KLHDC10, KLHL5, KRABD3, KREMEN1, L1CAM, L3HYPDH, LARS1, LAYN, LDLR, LDLRAP1, LGMN, LGR4, LHFPL6, LHX9, LIFR, LIMA1, LIMS1, LIMS2, LMAN1, LMBR1, LMCD1,
LMNB2, LMO4, LMO7, LMOD1, LOC102724560, LOX, LOXL2, LOXL3, LOXL4, LPGAT1, LRATD1, LRIG3, LRP5, LRPAP1, LRRC15, LRRC41, LRRK2, LRRN4CL, LSAMP, LTBP3, LUM, LZTS3, MAF, MAGED1, MALT1,
MAMLD1, MAN1A2, MAN1C1, MAN2A1, MAN2B2, MANSC1, MAP4K5, MARCKS, MARS1, MASP1, MAST2, MCFD2, MED13L, MED20, MED8, MEST, METAP1, METTL24, MFAP2, MFAP4, MFAP5, MFGE8, MGARP, MGLL, MICAL2,
MINDY4, MKX, MLLT1, MMP12, MMP19, MMP27, MN1, MORC4, MORF4L1, MORF4L2, MOXD1, MPLKIP, MPZL1, MRC2, MRGPRF, MRPL3, MRTFA, MSRB3, MTA1, MTA3, MTCL1, MTFR1L, MTHFD1L, MTHFD2, MTREX,
MTSS2, MUC1, MUSK, MXRA5, MYL9, MYLIP, MYO1B, MYO1D, MYO1E, NAA60, NAALADL2, NAB1, NADK2, NAV1, NCK1, NCKAP5L, NCOA1, NCOR2, NDNF, NDST1, NDST2, NEDD9, NEGR1, NEK7, NEXN,
NFIB, NFIX, NHSL3, NID2, NIFK, NLGN1, NLGN4Y, NNMT, NOL6, NPAS2, NPIPB5, NPRL2, NR2F1, NR2F2, NR3C1, NRBF2, NREP, NRG1, NT5DC2, NTN1, NTN4, NUAK1, NUCB1, NUMBL, NUPR1,
NXN, OBSL1, OGG1, OGN, OGT, OLFML2A, OLFML3, OMD, OPLAH, OR1Q1, OSMR, OSR1, OSR2, OSTC, OXTR, P3H1, P3H3, P4HA1, PAICS, PALLD, PALS2, PARD3B, PAWR, PCBP3, PCK2,
PCNX1, PCOLCE, PCSK9, PDCD4, PDE11A, PDE1C, PDE4A, PDE4DIP, PDGFD, PDGFRA, PDGFRB, PDGFRL, PDLIM1, PDLIM2, PDLIM4, PDLIM7, PDPN, PDZRN3, PEAK1, PEAR1, PEDS1, PGM1, PGM3, PGRMC1, PGRMC2,
PHF10, PHGDH, PHLDB2, PHYHD1, PID1, PIEZO2, PIGZ, PIK3R3, PIP5K1A, PJA1, PKD1, PKDCC, PKIG, PKP4, PLAGL1, PLCB1, PLCD3, PLD3, PLEKHG1, PLEKHG2, PLEKHG4, PLK5, PLOD1, PLOD2, PLPP1,
PLPP3, PLPPR2, PLSCR4, PLTP, PLXNA1, PML, PMM2, PODN, PODNL1, POSTN, PPIL4, PPIP5K2, PPL, PPP1R3C, PPP1R3F, PPP3CA, PPP4R2, PRDX5, PRELP, PRKAB2, PRKCI, PRKD2, PRKD3, PRMT2, PRR16,
PRR5, PRSS12, PRSS23, PSAT1, PTGES2, PTGFR, PTGFRN, PTGIS, PTK7, PTPN13, PTPN21, PTPRD, PTPRF, PTPRG, PTPRK, PTX3, PXK, PXMP2, PYCR1, PYGL, QKI, QPCT, QTMAN, RAB11FIP2, RAB18,
RAB1A, RAB3GAP1, RAD23B, RAI14, RALGPS2, RAP1GDS1, RAPH1, RARA, RARRES2, RARS2, RASA2, RASSF2, RASSF3, RBM6, RBMS3, RC3H2, RCAN1, RCAN2, RCN1, RCOR2, RCOR3, RDH10, RECK, REEP3, RFLNA,
RGCC, RGMA, RHBDD1, RHOBTB1, RHOJ, RHOQ, RIC8A, RIDA, RILPL1, RIMKLB, RIN3, RIOK2, RIOX2, RNASE3, RNASE4, RNASET2, RNF145, RNF150, RNF41, ROBO1, ROBO2, ROCK2, ROM1, RORA, RPL15,
RPS6KA2, RPS8, RRAD, RRAS2, RRBP1, RREB1, RSPH6A, RTL10, RUNX1, RUNX1T1, RYBP, S1PR2, SAMD12, SAMD4A, SAR1A, SARS1, SASH1, SBNO2, SC5D, SCAI, SCD, SCFD1, SCG2, SCGB1D1, SCN8A,
SDC2, SDC3, SDC4, SEC13, SEC24D, SEC31A, SEL1L2, SELENOF, SEMA3B, SEMA3C, SEMA3D, SEMA5A, SENP6, SEPTIN11, SEPTIN6, SERAC1, SERPINE1, SERPINE2, SERPINF1, SERPING1, SERPINH1, SERTAD4, SETBP1, SETD5, SETD7,
SFRP2, SFT2D2, SGCD, SGK1, SGMS2, SH2D4A, SH3D19, SH3GLB1, SH3RF3, SHB, SHMT2, SHROOM2, SIAH2, SKI, SLC16A7, SLC1A3, SLC1A4, SLC1A5, SLC1A7, SLC22A17, SLC25A23, SLC25A32, SLC25A37, SLC2A1, SLC2A10,
SLC33A1, SLC38A1, SLC38A10, SLC38A4, SLC39A13, SLC46A3, SLC4A3, SLC50A1, SLC6A9, SLC7A11, SLC7A5, SLC7A6, SLC9C1, SLFN11, SLIT2, SLIT3, SMAD1, SMAD5, SMARCA1, SMARCA2, SMG5, SMIM29, SNAI2, SNAPC1, SNTB1,
SNX18, SOCS5, SOS1, SPACA3, SPARC, SPATA18, SPEG, SPIRE1, SPON1, SPRY1, SPSB1, SPTBN1, SPTLC1, SQLE, SRC, SREBF1, SRF, SRMS, SRPX2, SS18L1, SSPN, SSR1, SSTR1, ST3GAL1, ST6GALNAC5,
STAC, STARD7, STAT4, STAT5B, STAT6, STK38, STXBP5, STXBP6, SUGCT, SULF2, SUMF2, SVEP1, SWAP70, SYBU, SYNC, SYNE1, SYNPO, SYNPO2, SYTL2, TACSTD2, TAGLN, TANGO6, TARS1, TASOR2, TBC1D2B,
TBCK, TBL1XR1, TCEA1, TCEA3, TEAD3, TENM2, TEX2, TEX29, TGFB3, TGFBI, TGFBR1, TGFBR3, THBS2, THBS3, THRB, THY1, TIGD5, TIMM23B, TLN2, TM9SF3, TMED3, TMEM106A, TMEM119, TMEM120B, TMEM129,
TMEM131L, TMEM167A, TMEM171, TMEM214, TMEM263, TMEM267, TMEM45A, TMEM64, TMEM98, TMPRSS12, TMTC2, TNFRSF11B, TNFRSF19, TNFRSF1A, TNFSF4, TNRC18, TNS3, TOB2, TOGARAM1, TOR1AIP1, TP53I11, TPD52L1, TRAF5, TRAK1, TRAM1,
TRAM2, TRIL, TRIM44, TRIO, TRIP10, TSKU, TSLIG3A, TSPAN18, TSPAN5, TSPAN9, TTC17, TTC3, TTC7A, TTYH3, TUB, TUBB2A, TUBB6, TUFT1, TWIST2, TWSG1, TXLNA, TXNDC5, UAP1, UBA5, UBA7,
UBAP1, UBE2J1, UBFD1, UBTD2, UBTF, UCK2, UGCG, UGDH, UGP2, UGT3A2, ULBP1, UNC13D, URI1, USP25, USP32, USP53, USP9X, VAMP1, VASN, VASP, VCAN, VCL, VDR, VEGFA, VGLL3,
VIT, VKORC1L1, VOPP1, VPS9D1, VSIR, VSTM4, WAC, WARS1, WASF3, WDR18, WDR35, WNT1, WNT11, WNT2, WNT5A, WTIP, WWC2, XBP1, XPC, XPNPEP2, XPOT, YARS1, YES1, YIF1A, ZBTB47,
ZCCHC24, ZEB1, ZFAND3, ZFP36L1, ZFP36L2, ZFPL1, ZFR, ZMYM2, ZNF106, ZNF143, ZNF18, ZNF219, ZNF22, ZNF251, ZNF467, ZNF469, ZNF503, ZNF512B, ZNF609, ZNF655, ZNF668, ZNF703, ZNF777, ZNF865, ZNF883,
ZYX

Set: GSE224311 3 V 1 CHAETOCIN HUMAN
Study: GSE224311
